# UK 356618

Organism: Homo sapiens
Source: Enrichr library Proteomics Drug Atlas 2023
Set type: proteins whose abundance changes after treatment with a compound
Resource: https://www.nature.com/articles/s41587-022-01539-0

Up-regulated or higher (145):
PCK2, TSPYL2, YPEL5, LRATD2, CANT1, CORO2B, MCF2L, THBS1, CASP4, NIBAN1, FBXW2, ZSCAN26, PRG4, MFGE8, LAMB3, TMEM59, TSPYL1, SULT1A3, SLC1A4, PHF1, ATF6B, BTBD3, FLYWCH1, FBXO41, GLRX,
HID1, ULK1, TMEM242, ORMDL1, CDKN1A, KIAA1217, PCDH1, OSBPL7, PCYT1B, TEP1, DECR2, PMPCA, IFNGR1, SYNE4, F2, COL12A1, FZD6, CHAC1, NOTCH3, MRAS, FAM110C, IER2, MFAP3, HSPA13, TRAF3IP2,
KDELR1, KLHL20, FAT1, TMUB1, RBKS, UPP1, IFI35, PDCD4, PRELID3B, CCDC158, ATF6, ADGRG1, RBCK1, RNF19A, IL10RB, COL13A1, ZNF385B, ATF3, TCP11L1, TSC22D1, CBR1, SLC7A11, VTN, ZNF511, IFRD1,
ABHD3, GGT1, USP19, PCBD2, PLSCR3, NKAPD1, FAM241B, KRTCAP3, TNFSF9, ZNF655, CHRD, SEC24D, SLC33A1, CEP68, OSGIN1, STC2, SEC11C, CYBA, GDF15, NDRG1, MMP15, APOE, LAMC2, SREBF1, R3HDM4,
F13A1, HMOX1, HBA1, TNFRSF10B, PALB2, HPX, TNFRSF12A, SPSB3, HFE, TRABD, RESF1, B4GALT4, IREB2, F5, SLC67A1, ISL2, CTHRC1, PLAU, XRCC2, TPBG, COL18A1, JUN, CHPF, APOB, TMEM263,
BSDC1, AREG, ATP6V0D1, SMPD1, F2RL1, PLEK, ACY1, SERPINE1, ALAS1, SLFN5, TTC3, CYP4F11, SENP8, PRNP, NRP1, ATG4A, TPPP, PGPEP1, NAIF1, PLEKHG1

Down-regulated or lower (147):
EIF1AD, CCNB1, MAX, JAG2, RXRG, SLC38A12, CCDC34, NTHL1, ENDOG, LRRC8B, HMGCR, AMPD1, ZNF320, JPT2, SACK1D, ZNF608, SPRED1, GFER, CYP24A1, EXO1, CISD1, LARGE2, TOR4A, GRHL1, PSRC1,
PER2, PLIN2, ZWINT, HOXA10, SQLE, PTTG1, PIP, HMGCS1, DLGAP5, GPN3, CEP70, RNFT2, PPAT, MTMR4, ALG3, PRDX4, RRN3, TRIM14, ANLN, TBCA, SUV39H1, TMC5, CCDC85B, STYX, ACTBL2,
FAM117A, DNAJB5, BMP4, FBXO5, QSOX2, METTL17, TRNP1, NF1, KDM8, MSMO1, TRAF5, GLUL, DHRS3, MED22, TMEM219, NEK6, CAPRIN2, GREB1, AKAP6, UNC5B, RMI2, BUB1, TIGD5, CACNB3, SLF1,
ALOXE3, ZUP1, NOLC1, B4GALT2, NNT, TAF10, TGOLN2, BDNF, BSN, TTLL4, TACC3, ENO1, SCD, STYK1, RAC3, SYN2, SAYSD1, KIF18B, IFFO1, DDX11, SLC25A39, ZGRF1, ZIC2, GPX4, GTPBP8,
BCAM, NFE2L3, DENND4B, AIF1L, PNKD, RGN, TUBAL3, ISCA2, CDC20, AURKA, PCSK9, PLK1, ZDHHC3, FBRSL1, GMNN, UBL4A, SLC29A2, MZT2A, TOR3A, SPRTN, RAB36, SKP2, STOM, FADS1, SLC61A1,
ADAT2, ZFAND6, BACH2, CCNB2, NFKBIE, ABHD17C, FUNDC1, TOP2A, RRM2, ENTPD4, SRSF9, CENPM, RNF130, GCH1, ZSCAN32, FOXM1, GALNT18, MUTYH, MZT2B, FBXL16, RPL37, HYLS1
